# Omeprazole (sodium)_NCI-H596

Organism: Homo sapiens
Source: Harmonizome dataset Tahoe Therapeutics Tahoe 100M Perturbation Atlas
Set type: drug perturbation
Association: gene-drug perturbation associations by differential expression of gene following drug perturbation
Measurement: gene expression by RNA-seq

Omeprazole (sodium) perturbation in NCI-H596 cell line (Tahoe Therapeutics)

Increased expression (100):
- NAMPT (nicotinamide phosphoribosyltransferase)
- DTNA (dystrobrevin alpha)
- HSP90AA1 (heat shock protein 90 alpha family class A member 1)
- PUM1 (pumilio RNA binding family member 1)
- RLF (RLF zinc finger)
- NALF1 (NALCN channel auxiliary factor 1)
- KDM3A (lysine demethylase 3A)
- ELOF1 (elongation factor 1)
- DST (dystonin)
- KTN1 (kinectin 1)
- ACSL3 (acyl-CoA synthetase long chain family member 3)
- EIF3A (eukaryotic translation initiation factor 3 subunit A)
- CTBP2 (C-terminal binding protein 2)
- HDAC9 (histone deacetylase 9)
- ZFR (zinc finger RNA binding protein)
- SMG1 (SMG1 nonsense mediated mRNA decay associated PI3K related kinase)
- EXT1 (exostosin glycosyltransferase 1)
- RABGEF1 (RAB guanine nucleotide exchange factor 1)
- RNF145 (ring finger protein 145)
- SAMD4A (sterile alpha motif domain containing 4A)
- TSC22D2 (TSC22 domain family member 2)
- MYO1D (myosin ID)
- IGF2BP2 (insulin like growth factor 2 mRNA binding protein 2)
- PHF3 (PHD finger protein 3)
- THSD4 (thrombospondin type 1 domain containing 4)
- RUNX1 (RUNX family transcription factor 1)
- ELL2 (elongation factor for RNA polymerase II 2)
- NCOR1 (nuclear receptor corepressor 1)
- ITGB1 (integrin subunit beta 1)
- ATP11B (ATPase phospholipid transporting 11B (putative))
- MYCBP2 (MYC binding protein 2)
- ZBTB20 (zinc finger and BTB domain containing 20)
- ANKRD17 (ankyrin repeat domain 17)
- PITPNC1 (phosphatidylinositol transfer protein cytoplasmic 1)
- RPL8 (ribosomal protein L8)
- PTK2 (protein tyrosine kinase 2)
- PSD3 (pleckstrin and Sec7 domain containing 3)
- SLC12A2 (solute carrier family 12 member 2)
- ARIH1 (ariadne RBR E3 ubiquitin protein ligase 1)
- MT2A (metallothionein 2A)
- EFNA5 (ephrin A5)
- PDE10A (phosphodiesterase 10A)
- DPYD (dihydropyrimidine dehydrogenase)
- IRS2 (insulin receptor substrate 2)
- ZNF292 (zinc finger protein 292)
- RPL37 (ribosomal protein L37)
- PPP1R12B (protein phosphatase 1 regulatory subunit 12B)
- DSTN (destrin, actin depolymerizing factor)
- SYNE2 (spectrin repeat containing nuclear envelope protein 2)
- BNIP3L (BCL2 interacting protein 3 like)
- BAIAP2L1 (BAR/IMD domain containing adaptor protein 2 like 1)
- SFTPA2 (surfactant protein A2)
- PRRC2C (proline rich coiled-coil 2C)
- JAK1 (Janus kinase 1)
- RASAL2 (RAS protein activator like 2)
- MMAB (metabolism of cobalamin associated B)
- EHBP1 (EH domain binding protein 1)
- MYO1E (myosin IE)
- PAN3 (poly(A) specific ribonuclease subunit PAN3)
- MTHFD1L (methylenetetrahydrofolate dehydrogenase (NADP+ dependent) 1 like)
- RBM39 (RNA binding motif protein 39)
- CXCL8 (C-X-C motif chemokine ligand 8)
- ETNK1 (ethanolamine kinase 1)
- EIF2AK2 (eukaryotic translation initiation factor 2 alpha kinase 2)
- RORA (RAR related orphan receptor A)
- JMJD1C (jumonji domain containing 1C)
- TRIO (trio Rho guanine nucleotide exchange factor)
- S100A6 (S100 calcium binding protein A6)
- ERC1 (ELKS/RAB6-interacting/CAST family member 1)
- POLR2A (RNA polymerase II subunit A)
- SEMA3A (semaphorin 3A)
- H3-3B (H3.3 histone B)
- GPBP1 (GC-rich promoter binding protein 1)
- PABPC1 (poly(A) binding protein cytoplasmic 1)
- MACF1 (microtubule actin crosslinking factor 1)
- ACTG1 (actin gamma 1)
- S100A10 (S100 calcium binding protein A10)
- CAMK2D (calcium/calmodulin dependent protein kinase II delta)
- BAZ2A (bromodomain adjacent to zinc finger domain 2A)
- ANKHD1 (ankyrin repeat and KH domain containing 1)
- BHLHE40 (basic helix-loop-helix family member e40)
- UBR5 (ubiquitin protein ligase E3 component n-recognin 5)
- TAS2R14 (taste 2 receptor member 14)
- RBPJ (recombination signal binding protein for immunoglobulin kappa J region)
- LMO7 (LIM domain 7)
- ADAMTS6 (ADAM metallopeptidase with thrombospondin type 1 motif 6)
- TNKS (tankyrase)
- PTPN14 (protein tyrosine phosphatase non-receptor type 14)
- SPAG9 (sperm associated antigen 9)
- PDE4D (phosphodiesterase 4D)
- AKAP9 (A-kinase anchoring protein 9)
- PPP2R2A (protein phosphatase 2 regulatory subunit Balpha)
- RAB10 (RAB10, member RAS oncogene family)
- PLCB1 (phospholipase C beta 1)
- PALM2AKAP2 (PALM2 and AKAP2 fusion)
- DSCAM (DS cell adhesion molecule)
- SETD5 (SET domain containing 5)
- HNRNPA2B1 (heterogeneous nuclear ribonucleoprotein A2/B1)
- RAD51B (RAD51 paralog B)
- FNDC3B (fibronectin type III domain containing 3B)

Decreased expression (100):
- GAPDH (glyceraldehyde-3-phosphate dehydrogenase)
- VIM (vimentin)
- HSP90B1 (heat shock protein 90 beta family member 1)
- ERO1A (endoplasmic reticulum oxidoreductase 1 alpha)
- GBE1 (1,4-alpha-glucan branching enzyme 1)
- AKAP12 (A-kinase anchoring protein 12)
- EGFR (epidermal growth factor receptor)
- TMSB10 (thymosin beta 10)
- PKM (pyruvate kinase M1/2)
- HSPA5 (heat shock protein family A (Hsp70) member 5)
- STC1 (stanniocalcin 1)
- AHNAK (AHNAK nucleoprotein)
- TPT1 (tumor protein, translationally-controlled 1)
- AGAP1 (ArfGAP with GTPase domain, ankyrin repeat and PH domain 1)
- CD55 (CD55 molecule (Cromer blood group))
- NAP1L1 (nucleosome assembly protein 1 like 1)
- P4HA1 (prolyl 4-hydroxylase subunit alpha 1)
- MAP4 (microtubule associated protein 4)
- SLC38A1 (solute carrier family 38 member 1)
- SMYD3 (SET and MYND domain containing 3)
- LOXL2 (lysyl oxidase like 2)
- IGF2 (insulin like growth factor 2)
- GNPDA1 (glucosamine-6-phosphate deaminase 1)
- RPL11 (ribosomal protein L11)
- PDIA3 (protein disulfide isomerase family A member 3)
- NAV1 (neuron navigator 1)
- IGFBP3 (insulin like growth factor binding protein 3)
- FTH1 (ferritin heavy chain 1)
- PRELID2 (PRELI domain containing 2)
- B2M (beta-2-microglobulin)
- S100A9 (S100 calcium binding protein A9)
- RPS16 (ribosomal protein S16)
- FMNL2 (formin like 2)
- RACK1 (receptor for activated C kinase 1)
- SERPINE1 (serpin family E member 1)
- ITGA6 (integrin subunit alpha 6)
- SPTBN1 (spectrin beta, non-erythrocytic 1)
- HLA-B (major histocompatibility complex, class I, B)
- MDM2 (MDM2 proto-oncogene)
- PTMA (prothymosin alpha)
- CD44 (CD44 molecule (IN blood group))
- ANXA2 (annexin A2)
- FN1 (fibronectin 1)
- ROBO2 (roundabout guidance receptor 2)
- ASPH (aspartate beta-hydroxylase)
- SNX14 (sorting nexin 14)
- HERC4 (HECT and RLD domain containing E3 ubiquitin protein ligase 4)
- CCNI (cyclin I)
- ANO6 (anoctamin 6)
- BRIP1 (BRCA1 interacting DNA helicase 1)
- LRRFIP1 (LRR binding FLII interacting protein 1)
- TXNRD1 (thioredoxin reductase 1)
- RPL13A (ribosomal protein L13a)
- ERCC6L2 (ERCC excision repair 6 like 2)
- TOR1AIP2 (torsin 1A interacting protein 2)
- RNF213 (ring finger protein 213)
- LPP (LIM domain containing preferred translocation partner in lipoma)
- KCNMA1 (potassium calcium-activated channel subfamily M alpha 1)
- SEC62 (SEC62 preprotein translocation factor)
- SLC38A2 (solute carrier family 38 member 2)
- OSMR (oncostatin M receptor)
- EXOC6B (exocyst complex component 6B)
- MYOF (myoferlin)
- EIF4G3 (eukaryotic translation initiation factor 4 gamma 3)
- ANKRD11 (ankyrin repeat domain 11)
- GCLC (glutamate-cysteine ligase catalytic subunit)
- GPC6 (glypican 6)
- COL5A2 (collagen type V alpha 2 chain)
- ANKIB1 (ankyrin repeat and IBR domain containing 1)
- NF1 (neurofibromin 1)
- RPS8 (ribosomal protein S8)
- EEF2 (eukaryotic translation elongation factor 2)
- LOC112694756 (uncharaterized LOC112694756)
- FOXP1 (forkhead box P1)
- INTS6 (integrator complex subunit 6)
- TRIP12 (thyroid hormone receptor interactor 12)
- USP34 (ubiquitin specific peptidase 34)
- SEC31A (SEC31 homolog A, COPII component)
- ARID4B (AT-rich interaction domain 4B)
- LDHA (lactate dehydrogenase A)
- CARD16 (caspase recruitment domain family member 16)
- MAP1B (microtubule associated protein 1B)
- SP100 (SP100 nuclear body protein)
- RPS6KC1 (ribosomal protein S6 kinase C1)
- HSP90AB1 (heat shock protein 90 alpha family class B member 1)
- CAMTA1 (calmodulin binding transcription activator 1)
- MBD5 (methyl-CpG binding domain protein 5)
- MON2 (MON2 regulator of endosome-to-Golgi trafficking)
- TAOK3 (TAO kinase 3)
- AKT3 (AKT serine/threonine kinase 3)
- GPRC5A (G protein-coupled receptor class C group 5 member A)
- RPLP1 (ribosomal protein lateral stalk subunit P1)
- PRKCA (protein kinase C alpha)
- KCTD9 (potassium channel tetramerization domain containing 9)
- CNKSR3 (CNKSR family member 3)
- NFIA (nuclear factor I A)
- PPP1R12A (protein phosphatase 1 regulatory subunit 12A)
- FAM13A (family with sequence similarity 13 member A)
- POTEF (POTE ankyrin domain family member F)
- TENM3 (teneurin transmembrane protein 3)
